# angiotensin II_mouse_suprarenal aorta_GSE17901_ligand:260

Organism: Mus musculus
Source: Enrichr library Ligand Perturbations from GEO
Set type: genes differentially expressed after treatment with a ligand
Resource: http://www.ncbi.nlm.nih.gov/geo/

Up-regulated or higher (372):
Lockd, Ecrg4, 2010003D24Rik, Pclaf, 5031425E22Rik, 5033418A18Rik, Tasl, Rab7b, 5730433N10Rik, 6330407A03Rik, 9430012M22Rik, 9530010C24Rik, A630081D01Rik, A730008I21Rik, Acan, Ada, Adam8, Adamts3, Adamts4, Adamts6, Adgrd1, AF251705, AI256396, Aif1, Aldh1a2,
Aldh1a3, Alox5ap, Amigo3, Amn, Angptl1, Aoah, Apobec1, Aqp5, Arhgap30, Arsi, Arsj, Atp6v0a4, Aurkb, Spx, Treml6, Batf, BC030867, BC100451, Bcat1, Bcl2a1b, Bcl2a1c, Bfsp1, Birc5, Bmp1, Bmper,
Bst1, Bub1, C1qb, C1qtnf3, C1qtnf6, Cip2a, C3ar1, Ccdc80, Ccl12, Ccl7, Ccl8, Ccl9, Ccn2, Ccn4, Ccn5, Ccna2, Ccnb1, Ccr2, Ccr5, Cd200r1, Cd248, Cd300ld, Cd300lf, Cd300ld3, Cd33,
Cd84, Cdc20, Cdc50b, Cdhr1, Cdkn3, Cemip, Cenpe, Cenpi, Cep55, Cfap45, Cfp, Cgref1, Chit1, Cilp, Ckap2, Ckap2l, Ckap4, Cks2, Clec11a, Clec4b1, Clec4d, Clec4n, Col16a1, Col1a1, Col1a2,
Col2a1, Col3a1, Col5a1, Col5a2, Col8a1, Col8a2, Crlf1, Cryba4, Csf3r, Cthrc1, Ctsc, Ctsk, Ctss, Cxcl16, Cybb, Cyp26a1, Cyp2r1, Cyp4f18, Cysltr1, D130060J10Rik, D430022A14Rik, Ddah1, Ddit4l, Depdc1a, Derl3,
Diaph3, Dio3, Dlx5, Dnm3os, Dpep2, E2f8, Efemp2, Emp1, Entpd7, Epha3, Ephb3, Epyc, Esco2, Esm1, Evi2a, Exo1, F13a1, Fap, Fbln2, Fbn1, Fbxl13, Fcer1g, Fcgr1, Fcgr2b, Fcgr3,
Fcgr4, Fcna, Fcrl2, Fgf18, Fgr, Fkbp10, Fkbp11, Flrt2, Fmod, Fndc1, Fpr1, Fras1, Fst, Fstl1, Gal3st4, Gbx2, Gdf6, Gjb3, Gjb4, Gjb5, Glipr2, Gscdt, Zfp469, Gm5150, Gpr34,
Gpr65, Gpr88, Gpx7, Gxylt2, H1f5, H19, H2ac4, Has2, Hck, Hhipl1, Hoxb9, Hpgds, Ifi27l2b, Ifitm6, Igdcc4, Igf1, Igfbp2, Igsf6, Il10ra, Il17b, Il1b, Il1r2, Il33, Il6, Irf5,
Itga11, Itgam, Itpripl2, Jaml, Kcnj15, Kcnk6, Kcnt2, Kif20a, Kif20b, Kif4, Klhl31, Klrb1b, Knl1, Laptm5, Lcn2, Lcp1, Lgmn, Lilra6, Lmnb1, Lox, Loxl2, Loxl3, Lrrc15, Lrrc25, Lsp1,
Lst1, Ltb4r1, Ltbp2, Lum, Ly86, Ly9, Lyz1, Lyz2, Lyzl4, M1ap, Macc1, Matn3, Mctp2, Mefv, Rian, Megf10, Mirg, Mki67, Mmp14, Mpeg1, Mrc1, Ms4a6b, Ms4a6c, Ms4a6d, Ms4a7,
Ms4a8a, Msr1, Mt2, Mtfr2, Mxd3, Myo1f, Myo7a, Ncf1, Ncf2, Nckap1l, Ndnf, Neil3, Nek2, Nlrc4, Npl, Nt5dc2, Nxpe5, Oas1f, Or5m3, Or2ag15, Olr1, Pappa, Parpbp, Pbk, Pbp2,
Peg12, Pheta2, Piezo2, Pilra, Pilrb1, Plac8, Plekhd1, Plod2, Pmaip1, Postn, Pramel13, Prc1, Prnd, Prrx2, Prss35, Ptgfrn, Ptgs2, Ptx3, Pycard, Pycr1, Rab38, Rad51, Rcn1, Rcn3, Ripk3,
Rrm2, Rxfp3, S100a4, Saa3, Samd5, Sapcd2, Scgb3a1, Sct, Sdk1, Serinc2, Serpinb1a, Serpine1, Serpinh1, Sfrp1, Sfrp4, Sgo1, Sgo2a, SIGLEC5, Ska3, Slamf7, Slamf9, Slc12a8, Slc27a3, Slc37a2, Slfn4,
Smim3, Snai1, Spag5, Spc24, Spc25, Sphk1, Spink2, Spint1, Spp1, Srpx2, Ssc5d, Stab1, Syt8, Tbx19, Thbs1, Thbs4, Timp1, Tlr1, Tlr6, Tlr7, Tmem119, Tmem45a, Tnfaip6, Tnfrsf11b, Tnfsf13b,
Tnfsf14, Tnfsf18, Tnfsf8, Tnmd, Tnn, Tpbg, Tpx2, Trem2, Treml4, Trim59, Tspan6, Tyrobp, Vsig4, Was, Wfdc17, Wfdc18, Wfdc21, Wnt10b, Wnt2, Zbp1, Zfp354c, Zmynd15

Down-regulated or lower (228):
Pwwp4b, Serpina1b, Rragb, Mpc1, S1pr5, Cyp2j5, Fgg, Rgn, Hsd3b5, AI317395, Ppp1r3b, Sec14l4, Dnajc6, Slc6a4, Adh4, Slitrk1, Sdhb, Gria1, Rimkla, 6430571L13Rik, Vip, Kng1, Ces3b, Ugt2b5, Akr1b7,
Slc47a1, Cyp2d26, Mug1, Ces1g, Pgbd5, C8b, Serpind1, Apoa5, Aadat, Acot12, Tmeff1, Apob, Apoa1, Kcnd2, Rab3c, Nap1l2, Otop1, 9130214F15Rik, Cfap144, Cplx1, Ugt2a3, Rdh7, Cyp3a16, Bhmt, Kif21a,
Afm, Tspan8, 9630041G16Rik, 1810010H24Rik, F2, Cyp3a13, Ugt2b37, Slc35f1, Chgb, Sh2d4a, Apof, Kcnn2, Lrrc4c, Prkar2b, Ugt2b1, Pcp4, Luzp2, Adcy10, Hao1, Mpzl2, Abcb11, Krt222, Acsm1, Tmem145, Fabp7,
Pzp2, Serpinf2, Aldob, Gc, C8a, Nampt, Sfrp5, Hrg, Rundc3b, Wnk2, Uox, Clec4f, Sstr2, Bhmt2, Kcnh1, Hmx1, Efcab10, Apoa2, Uqcrfs1, Cabcoco1, Fabp1, Cyp2c29, 4930463O16Rik, Apoc3, Spock3,
Apoh, Mat1a, Gm9961, Cyp2a4, B230337E12Rik, Cpb2, Mst1, Fetub, Cyp4f15, Ugt2b35, Etnppl, mt-Nd4l, Pde4c, Ces1c, Mab21l1, Arhgef16, Gnmt, Abcg5, Gbe1, Nudt10, Gata3, Cyp2a12, BC089597, Chrnb2, Adcy8,
Igfbp1, Cd1d2, Azgp1, Slc25a33, F12, Uroc1, Ppp2r2c, Akr1c6, Serpinc1, Ltk, Immp2l, Acot1, Cycs, Dhrs2, Sycp3, Cyp2b10, Suclg1, Mug2, Abcb1a, Phox2b, Hpx, Slc27a5, Mal, Kank4, Fbp1,
Kap, Smlr1, Hamp, Scg5, Rnls, Dclk3, Atp6v1c2, Txlnb, Cyp2b9, Fbp2, 0610005C13Rik, Elavl4, Hnf1a, Itpka, Cyp3a41a, Gckr, Hpd, Fundc2, Proc, Mbl2, Inmt, Mup5, Ugt2b38, Lix1, Dld,
Elovl6, Serpina1e, Popdc3, Fam47e, Fga, Gpd2, Cadm2, Pbld1, Idh3b, C8g, Elavl2, Kirrel3, Idh3a, Ugt3a1, Cyp2c23, Snap25, Pawr, Slc38a3, Lep, Sgk2, Fggy, Ripk4, Cyp2c40, Lrrn3, Amy2a5,
Fbxo44, Rims2, Ambp, Mbl1, Elovl2, Pah, Plg, Kcnip4, Hlf, Plet1os, Pank1, Mup6, Ftcd, Per3, B230114P17Rik, Rnf182, Cadps, Gulo, Tfrc, Pln, Pdilt, C4bp, Glrb, Omg, Aadac,
Cyp2a5, Ces1e, Rab39b

Study: GSE17901
